# CPC020 A375 6H-BRD-K11558771-10.0

Organism: Homo sapiens
Source: Enrichr library LINCS L1000 Chem Pert
Set type: genes differentially expressed after treatment with a drug or compound
Resource: https://clue.io/

Up-regulated or higher (31):
ADAR, ADCY9, ADK, AKAP1, ALG8, APOE, ASIC2, BACE2, C12orf43, CFH, DNAH3, DYNLL1, EDNRA, ELK1, GYG2, HSPH1, HTR5A, IGFBP1, IGHM, ITGB3, ITIH3, KLHL21, MELK, NOL7, NR2F6,
PLS1, PMPCA, PNLIPRP2, PPIG, RETREG2, ST3GAL6

Down-regulated or lower (17):
- JMJD6 (jumonji domain containing 6, arginine demethylase and lysine hydroxylase)
- PTMA (prothymosin alpha)
- FHL2 (four and a half LIM domains 2)
- CYP2A7P1 (cytochrome P450 family 2 subfamily A member 7 pseudogene 1)
- DDX3X (DEAD-box helicase 3 X-linked)
- CYP4A11 (cytochrome P450 family 4 subfamily A member 11)
- LHCGR (luteinizing hormone/choriogonadotropin receptor)
- SPICE1 (spindle and centriole associated protein 1)
- EID1 (EP300 interacting inhibitor of differentiation 1)
- AKT1 (AKT serine/threonine kinase 1)
- FKBP4 (FKBP prolyl isomerase 4)
- TM4SF1 (transmembrane 4 L six family member 1)
- CDKN2D (cyclin dependent kinase inhibitor 2D)
- SIGLEC8 (sialic acid binding Ig like lectin 8)
- DMAC2L (distal membrane arm assembly component 2 like)
- FGA (fibrinogen alpha chain)
- SKP1 (S-phase kinase associated protein 1)
